Organism: Homo sapiens
Source: BioGRID ORCS
Library: Targeted cancer-relevant druggable genes (CP1080, M-AB34) (Kaelin, 2021) (CRISPRn, knockout, Cas9)
Format: Pool, phenotype screen
Genes scored: 398
Analysis: STARS
Hit criterion: Score.4 (q-Value) < 0.25
Study: Koduri V (2021), PMID 33547076

Hits (7):
- APH1A (aph-1A gamma-secretase subunit): STARS Score 7.17
- USP3 (ubiquitin specific peptidase 3): STARS Score 6.99
- P4HB (prolyl 4-hydroxylase subunit beta): STARS Score 3.58
- ARF1 (ARF GTPase 1): STARS Score 3.55
- CDK2 (cyclin dependent kinase 2): STARS Score 3.52
- AKT3 (AKT serine/threonine kinase 3): STARS Score 3.43
- CUL4B (cullin 4B): STARS Score 3.17

Screen: Positive regulators of ASCL1 in Jurkat
ASCL1-DCK* expression sensitized Jurkat cells to BVdU, cells were then infected with an sgRNA library and exposed to BVdU and screened for enriched sgRNAs, suggesting that the KO of the hit gene resulted in increased growth on BVdU and the gene normally results in increased ASCL1 levels
Cells: Jurkat (T-lymphoblastic leukemia cell line)
Setup: Timecourse, 25 Days
Phenotype: protein/peptide accumulation
